Organism: Mus musculus
Source: PTMsigDB
Category: sites that change under a treatment, curated by PhosphoSitePlus

Proteins with sites that go up (3):
- Rho (rhodopsin): S334 up; S338 up; S343 up; PMID 11910029, 12809555, 11498053, 11086991
- Mapk3 (mitogen-activated protein kinase 3): T203 up; Y205 up; PMID 15930378, 25915475
- Mapk1 (mitogen-activated protein kinase 1): T183 up; Y185 up; PMID 15930378, 25915475

Signature: LIGHT
